Organism: Homo sapiens
Source: Enrichr library LINCS L1000 Chem Pert
Set type: genes differentially expressed after treatment with a drug or compound
Resource: https://clue.io/

Up-regulated or higher (33):
ID4, NXN, TWIST1, BAMBI, TPM2, ROBO1, PIR, SLC7A7, SGCE, FYN, MAGEA6, FERMT2, WFS1, MYH10, TUBB2B, CALD1, AKR1C1, H2AC6, CBS, EPAS1, SULT1A1, BEX4, MAGEA3, TPP1, PEG10,
LDOC1, AKR1C2, ARG2, SLC2A3, FABP4, AKAP12, GPC1, MYL9

Down-regulated or lower (22):
DUSP4, PLAU, MMP9, POLE2, AQP3, PHLDA2, PNP, CA12, CXCR4, HOPX, KRT81, CCND1, DUSP6, SLC43A3, KRT1, FOSL1, CHN2, EREG, GDF15, TUBA4A, PLAT, MAD2L1

Gene list: LJP005 MDAMB231 24H-PD-184352-3.33
